Gene list: LRGUK
Species: Homo sapiens
Database: Harmonizome dataset LINCS L1000 CMAP CRISPR Knockout Consensus Signatures
Description: leucine rich repeats and guanylate kinase domain containing (NCBI Entrez Gene Database, 136332)
Link: https://ncbi.nlm.nih.gov/gene/136332
Set type: gene perturbation
Association: gene-gene associations by differential expression of gene A following perturbation of gene B
Measurement: gene expression by L1000 assay

Increased expression (249):
CHI3L1, TM4SF1, MECOM, CFB, LCP1, CXCL8, SPINK1, THBS4, C3, GPC3, PLA2G2A, MAN2A1, FABP4, CRYAB, RGS5, SPRY1, ATP1A2, SORBS1, GLUL, EMP1, TENT5A, TGFBI, A2M, SST, FBLN1,
LRRC17, F3, TBC1D31, RTN1, ORM1, NCAM1, H1-2, ZIC1, NES, SLPI, SYNM, BHLHE41, HEY1, HK2, MMP2, TFRC, PPP1R3C, COL6A2, MAOA, MGLL, ELN, BCAP31, MAP4K4, TWIST1, APOB,
KDM3A, LOC283683, LOX, SDC2, AGT, PIR, SH3BGRL3, STC1, ADGRL2, COL15A1, ITGA7, LIMCH1, FMOD, ATF3, PCOLCE, FHL1, DDR2, CDH2, ATP9A, LMO2, ALAS1, AKR1C3, BEX1, NRCAM, PLXND1,
CFH, MT1M, FCGBP, G0S2, CRABP2, APOLD1, CCL2, PLCB1, GNAS, MAP1B, S100A8, ASS1, GPM6B, ALOX5AP, HSPB8, RHOBTB3, TPPP3, CD93, DPP8, ITGA6, MFAP4, TSC22D1, CPB1, LEF1, SCRG1,
NLGN4X, AKR1C2, IRAK1, NFATC3, MEN1, NEFM, NTRK2, SERPINA3, CLCN4, GATM, CFI, PDLIM4, MLLT11, PKIA, PFKFB3, ADIPOQ, OXA1L, CDKN2C, EHHADH, UBE3B, PLAT, HMOX1, GLA, CLEC2B, CDC42,
MGP, STMN2, RGCC, GNA11, PCNA, FRS2, MAGEA3, ACTC1, ZEB1, STAM, POLR2D, PLIN1, HSPA1A, SETBP1, ROBO1, SRGN, H2BC12, SGK1, EIF5B, DYRK2, PCSK1, CKAP4, VSIG4, SLIT2, VPS35,
OBSL1, MPPED2, CYP1B1, DOK5, ASNS, PCDH17, RPS6KA3, ARG2, LEPR, DDX21, GAB2, ABCA8, GABRE, PALMD, TNFAIP3, ADGRG2, CD14, PLTP, ACLY, KTN1, PSCA, SUPV3L1, CD320, STEAP3, FGA,
ASAP2, TTN, CIDEC, MAF, ADAMTS1, USP9X, VWF, MECP2, LAMA4, FOXD1, PCSK5, SLC2A3, SNX10, GPRC5B, COL9A3, PRAME, PLK2, SHOX2, ZFHX4, BAG3, ATP6V1C1, LMAN1, FRYL, CP, CTSZ,
COPB2, KLF9, CCL4, SYBU, CRABP1, LAMB1, NIT1, REEP1, PTGER4, SEZ6L2, CNN3, NPTX2, COL14A1, TACC1, MBNL2, KLF5, PCK1, CYTL1, APOA1, RNF24, FRZB, TMED10, FZD2, CD34, ZMYND8,
ARHGEF40, SOX11, SPRY2, TSPAN7, FABP1, PMP2, SLC1A3, SCCPDH, EDN3, YIPF5, GRIA2, IDH2, HADHB, SNCG, COLGALT2, DEPP1, ATP6AP1, PPIC, NCOA6, MS4A4A, ZHX2, NRIP3, APOA2, PDGFD

Decreased expression (250):
RAB25, GAPDH, AMIGO2, MAP7, TIMM9, HAL, BPHL, CEACAM5, S100P, LSM5, CXCL12, CXCL13, NPIPB3, GALNT11, CXCL9, IGFBP2, GCH1, TCL1A, MS4A1, IFI27, DSP, CCL19, ANXA6, SLC17A3, CYP4A11,
CXCL11, S100A14, SLC15A2, TSPAN4, CEACAM6, BASP1, HPGD, SPINT2, NUP210, ALDH2, ISG15, CXCL10, CALB1, EAF2, POLE2, THBS1, SLC1A1, IFI6, PPP3CA, KRT7, ALCAM, POLR2L, CEP15, OSBPL8, HBD,
GINS1, CDC20, CD8A, CKS2, ACP3, CALML5, SLAMF1, ALDH3A2, TMEM63A, IARS2, TBC1D4, RPS5, TM7SF2, LAMP3, DDX10, KRT8, EZH2, TUBB2A, SFTPC, NKX2-1, SFTPB, TACSTD2, IRF7, TSEN2, CYFIP2,
G3BP1, STAT1, CRIP1, COCH, GLB1L2, HOPX, PRKAR2B, LPCAT1, NQO2, HLA-DOB, HMGA1, BSPRY, PRPF4, THY1, COL10A1, HERC6, LORICRIN, MLPH, CDH3, SFTPA2, BANK1, PPBP, LSR, CTBP2, CARHSP1,
NPY, CFP, EPCAM, FBP1, GZMK, NT5E, MAP3K5, MARCKSL1, CCNA2, BZW2, PERP, NCAPG2, PDLIM2, RASGRP1, PSIP1, LMO3, RPS26, CST3, POMZP3, LAMC2, RIGI, PIP5K1B, FGFR1, NDUFB2, SERPINB9,
SELL, PGAM1, AKR7A3, HOMER3, AIF1, GTF2H5, NPR3, IFIT1, OAS2, USP18, MX2, LSM3, SEL1L3, HNRNPL, BRCA1, S100A12, ATF5, CCL5, ESRP1, IGFBP4, CSF2RB, MYH10, CD48, TJP2, AHCY,
DIP2C, NDUFC1, PLXNB2, GREM1, KRT1, PAWR, UGCG, SCNN1A, SELENOP, ATP8B1, CCNE2, KLK10, KLF10, EEF1B2, MTCL1, MSRB2, TTC19, CHEK1, GDF3, MYB, GUCY2C, DCK, KRT6A, F5, RWDD1,
ABCA12, TOX3, EPHA1, RPL36, MRPL23, CCZ1B, CRELD2, GZMB, COL4A3, PRP4K, MMP9, AOC1, ESR1, DENND2D, SH3BGRL, RAB38, SH3YL1, LYRM4, TRAF4, NRGN, SMPDL3A, SFN, FAM3C, EIF1AY, LGALS2,
CD2, PAXIP1, DSC1, CCDC85B, TXN, SLC25A6, DEGS1, MMP12, TRIP6, SCO2, GRHL2, KRT10, IL15, MTARC2, CLIC3, LIG1, CDH1, SLC39A8, IFI44L, RPS27L, VPREB3, GSTZ1, ABHD18, RAI14, RRP7A,
ZNF185, ADCY1, RIPOR2, LCK, TMEM14B, PCTP, RPS6KA4, KCNK5, MYBL1, CYP2B6, H1-0, PCP4, CD200, NFAT5, OAS1, TRMT2B, PDZK1IP1, CD2AP, NANOG, ADORA2B, ENPP1, CD3E, SYT1, DNASE1L3, STAT4
